Organism: Homo sapiens
Source: Enrichr library RNA-Seq Disease Gene and Drug Signatures from GEO
Set type: genes differentially expressed between conditions of a GEO RNA-seq study
Resource: http://www.ncbi.nlm.nih.gov/geo/

Up-regulated or higher (495):
DNAJB5, PPP2R1A, FGF11, CEP170, RAB1A, MEIS2, GTF2IP4, MTCL2, PFN2, MYT1, TUBB3, CORO1C, C14orf132, PRRC2B, MPRIP, FADS1, DKK3, TSPYL4, ENC1, SFRP2, HOXB4, RBFOX1, CLSTN2, ACVR2B, MLF2,
ROBO2, AGAP1, KIF3C, HIPK2, NEFM, ADGRL1, SEC61A1, ENO2, SYT11, L1CAM, GNAS, TERF2IP, DPYSL2, FAM181B, ATXN7L3B, PNMA1, FUS, KIF1A, SERP1, HOXA5, BTF3, THRA, ITGB8, DDX24, NOVA1,
NPTX2, SCD5, BSCL2, MT-CO2, ATP2B1, DPYSL5, RPS24, BEX1, IRF2BPL, NSG2, CNR1, RCOR2, PGK1, AFDN, MIR9-1HG, NES, TUBB2A, ST8SIA2, CTNND2, XPR1, TCP1, PHF21B, DNAJC5, DYNLL2, ZNF512,
CALM1, ARHGEF7, AP2B1, MAPK8, CDH4, CXADR, PREX1, PKNOX2, CD24, EIF1, TMEM132B, BASP1, ACTB, CLSTN3, RFX4, MPP2, GPX4, NMNAT2, MYO5A, HOXB9, MACF1, HNRNPC, MT-ATP6, GRIP2, CDH2,
HOXB8, SIPA1L2, PFKM, NACAD, MAP2, TXNIP, CHRDL1, ATP9A, MTURN, FNBP1L, FUT9, CALM2, ATXN7L3, MAPT, MT-ND3, PSD, CADPS, RAB11B, ROBO3, SLC39A6, DIRAS2, RAB6B, ARHGAP21, ANKS1A, RTN4,
SPEN, NEFL, MEX3A, SV2A, APLP1, FSCN1, DHRS3, SLC6A8, VAMP2, IGSF3, BTG1, TTC3, SKP1, ADGRG1, YWHAG, VASH1, HERC1, ESRRG, PKM, SREBF2, ADD1, CLSTN1, ID4, HS6ST1, RPS14,
SYP, MIF, CTBP1, ZMIZ1, PHLDA1, OLFM1, DUSP4, ANK3, BZW1, ADGRB2, COPA, SEMA6C, ARNT2, NUP93, TMEM151B, SLC32A1, AZIN1, TSHZ1, NARF, HSBP1, TRIO, BSN, ZIC1, SNRPN, ARF4,
PRPF6, ZDHHC22, BNIP3, PAK3, VANGL2, PNMA2, CLIP2, PTPRZ1, KAT6A, HOXB5, FGFR3, MARCKS, SHROOM2, MT-ND4L, SFPQ, COPB2, SLC4A8, STMN4, CTBP2, PEG3, GABRB3, TRIB2, ATP13A2, RAB2A, TUBB2B,
TMBIM6, PGAM1, TNPO2, ROBO1, HNRNPA0, PDZD4, SCRT2, IDS, KIF1B, PTN, AKAP6, ARHGEF12, KLHDC8A, SCG3, ATAT1, DCLK1, NECTIN1, ELAVL3, TAGLN3, WDR82, CBLN1, JPT1, EID1, GLRA2, EIF5,
CTNNA2, CELF3, CDK5R1, DCTN5, PFKP, RBM8A, RUNX1T1, CDC50A, TMEM178B, KIAA0513, CHD8, SEZ6L2, VOPP1, GPSM1, BRSK1, BLCAP, TCAF1, ARF1, H3-3B, SNN, DBN1, ATCAY, ATP1A3, DARS1, CAMSAP1,
PCDHGB7, HOXB6, RTN3, NDRG4, DCTN1, SLIT1, H3-3A, OAZ1, INPP5F, RAB3A, SPOCK2, CTIF, MORF4L1, RUSC2, GPM6A, PAIP2, SMARCA4, BNIP3L, DNAJA1, RPS11, FEZ1, HOXB3, RPLP2, TNFAIP1, SEC24C,
STXBP1, KIDINS220, SOX11, PDLIM3, FTH1, CLASP2, GPI, ELMO1, YWHAE, C6orf62, FAM168B, RP11-382A20, NNAT, EPHB2, TOP2B, SSBP3, SRP9, HACD3, APC, BAG6, NUDT3, SBK1, INA, TSPAN18, MARCKSL1,
WNT7A, CPE, MGAT5, LHX1, NGRN, NSG1, DDX5, MT-CO1, CLCN3, MAZ, SMARCA5, NFASC, MADD, IDH1, CSPG5, DTX4, EIF4G2, ARF3, STMN1, POU3F2, YWHAQ, TPT1, AUTS2, PLPPR3, SGTA,
NPTXR, FZD7, KDM1A, PTPRN2, MT-ND4, NRXN1, RAB3C, ALDOC, RND3, PLEKHB2, SLC38A1, TSPYL1, TLE5, GNB1, TCF12, ZFHX4, FADS2, PSAP, FAM131B, PIP4K2B, DCX, ELAVL4, CDKN1A, SLC1A3, UBB,
RTL6, LRIG1, CHPF, KIF21B, UCHL1, YBX1, MAGED1, CELSR2, PTPRS, SPAG9, DPYSL3, PAX6, TBC1D16, RAB6A, DST, POU3F3, HNRNPK, CBX1, SNAP25, PKIA, TMSB10, RAPGEF2, CELF5, RBFOX2, RPS16,
LBH, PTPRF, SDC3, MAST2, CNTNAP2, MAP1B, MAT2A, CLU, RUFY3, TUB, SLITRK2, CHL1, NRXN2, CRMP1, TTYH3, CHD3, SARS1, PTMA, LRATD2, TSPAN11, GNAO1, IGLON5, SYT7, AP2M1, WNT2B,
DPYSL4, RGS8, MLLT11, TTYH1, GNG2, FGFBP3, PEA15, TSC22D1, PPP1R10, MATR3, MTSS2, WSCD1, COPG1, APP, MDH2, KIF5C, PLPPR2, ADD2, ELAVL2, NREP, PRDM8, DUSP8, DRAXIN, ERBB4, SCN3B,
ADCYAP1R1, ATP2A2, FABP7, PLXNA1, AP3D1, CADM4, APBA2, GPRC5B, CELSR3, FAM219A, SARAF, JPH4, CNTN4, G3BP2, SORBS2, CADM3, TPI1, PAFAH1B1, GNL1, HSPA8, SOX4, TPBG, NSF, DYNLT1, SBF1,
MAPRE2, GPR107, BRSK2, USP22, YWHAH, CCDC136, MT-ND5, ALDOA, SERINC1, GDI1, CALM3, KLC1, NCAM1, CPLX2, SLC22A17, ANKRD12, NR2F2, ETFB, HK1, SCAMP5, PTMS, DPP6, SPTBN2, ATP5F1B, DCAF7,
NEDD4L, AMPH, SLC6A1, KIF5A, ENO1, HSPA9, CAMSAP2, NTN1, RPL9P8, KCNQ2, PJA2, ARHGAP35, RPS5, FAM168A, PTPRM, SPTAN1, EFNB3, POU3F4, NCAN, APC2

Down-regulated or lower (497):
ABCA1, AC010970, ACADVL, ACTA2, ACTG1, ACTN1, ACTN4, ADAM9, ADAMTS15, ADAMTS3, ADD3, AGRN, AHCY, AHNAK, AHNAK2, AKAP8L, ANP32B, ANP32E, ANXA2, ANXA5, ANXA6, AP000769, AP1S2, ARGLU1, ARHGEF17,
ASPM, ASXL1, ATP1A1, ATP1B2, ATP6AP2, ATXN2L, B2M, B4GALNT3, BCAM, BCAT1, BEX3, BGN, BHLHE40, BSG, BTAF1, C1QL1, C4A, CA14, CADM1, CALD1, CALR, CANX, CAPN2, CASK, CAVIN1,
CCND1, CCNG1, CCNI, CCNL2, CD151, CD164, CDC20, CDH11, CDH6, CDK16, CELSR1, CENPF, CERS2, CERT1, CFI, CHCHD2, CHD4, CHST9, CKAP2, CKAP5, CKB, CNN2, COL11A1, COL18A1, COL1A1,
COL1A2, COL2A1, COL3A1, COL4A1, COL4A2, COL4A5, COL5A1, COL5A2, COL6A1, COL6A2, COL6A3, COTL1, CP, CPNE3, CPSF1, CPXM1, CRABP2, CRB2, CROCC, CRTAP, CSDE1, CTDSP2, CTNNA1, CTPS2, CYFIP1,
CYTH2, DACT2, DAG1, DDIT4, DDX17, DHCR24, DHCR7, DLK1, DMD, DNAJB1, ECE1, EEF1A1, EEF1D, EEF1G, EEF2, EFCC1, EFEMP2, EFNB1, EFTUD2, EIF1AX, EIF2S3, EIF3A, EIF3C, EIF3E, EIF4B,
EMP1, EPB41L2, ERRFI1, FASN, FAT1, FBLN1, FBN1, FBN2, FDFT1, FHL1, FKBP10, FLNA, FLNB, FLNC, FN1, FOLH1, FOXO4, FREM1, FSTL1, FXR1, GALNT17, GANAB, GFAP, GFRA1, GJA1,
GNAI2, GNB4, GOLGA8A, GPC3, GPC4, GPC6, GPM6B, GSN, GSTP1, HDAC1, HDLBP, HERC2P2, HHIP, HLA-B, HLA-C, HMGA2, HMGB2, HMGCR, HNRNPA1, HNRNPA3, HNRNPL, HOXA4, HS6ST2, HSP90AA1, HSP90AB1,
HSP90B1, HSPA1A, HSPA1B, HSPA5, HSPB1, HYOU1, IFI16, IFITM1, IFITM3, IGF2R, IGFBP4, IGFBP5, IL13RA1, IL17RD, IL6ST, ILDR2, ILF3, INSIG1, IPO5, IQGAP1, IRS1, ISYNA1, ITGA6, ITGAV, ITGB1,
ITGB4, ITM2C, JAG1, JAM3, JUN, KDELR1, KDM5C, KIF3B, KIRREL1, KIRREL3, KPNA2, KPNB1, KTN1, LAMA2, LAMA5, LAMB1, LAMB2, LAMC1, LAMP1, LAMP5, LAPTM4B, LDHA, LDHB, LDLR, LEFTY2,
LENG8, LGALS1, LMAN1, LMO4, LOXL2, LRP1, LTBP1, LTBP3, LTBP4, LUC7L3, LYPD1, MCM4, MDK, MEST, MFAP4, MFGE8, MGP, MID1IP1, MKI67, MLEC, MMP14, MORC4, MORF4L2, MOXD1, MRC2,
MSI2, MSMO1, MSN, MT-CO3, MT-CYB, MT-ND1, MTATP6P1, MTCO1P12, MTCO1P2, MTCO1P40, MTCO2P22, MTND1P23, MTND4P12, MTRNR2L1, MTRNR2L10, MTRNR2L12, MTRNR2L6, MTRNR2L8, MXRA5, MYH10, MYH9, MYO9B, NAP1L1, NAP1L3, NBPF9,
NCAPD2, NCOR2, NEK6, NELL2, NFATC4, NFE2L1, NFIX, NHERF1, NKTR, NOL4L, NONO, NOP53, NOTCH1, NOTCH2, NOTCH3, NPIPB5, NPM1, NRBP2, NUSAP1, OBSL1, OGT, ONECUT2, PABPC1, PABPN1, PAICS,
PALLD, PARP1, PBX2, PBX3, PCBP2, PDIA3, PDIA4, PDIA5, PDIA6, PDLIM7, PDPR, PFN1, PGGHG, PHF6, PI4KAP2, PIEZO2, PJA1, PLAGL2, PLAT, PLCXD1, PLEC, PLOD1, PLS3, PLXDC2, PLXNB2,
PNISR, PNN, PODXL, POFUT1, PON2, POSTN, POU2F2, POU5F1, PPIB, PPP1CC, PPP1R17, PRC1, PRDX4, PRDX6, PRKDC, PRRC2C, PSRC1, PTBP1, PTCH1, PTGFRN, PTK7, PXDN, QARS, QPRT, RACK1,
RBBP7, RBM25, RBM39, RBMS1, RBMX, RDX, RELN, RFTN1, RHOA, RP11-159J3, RPL10A, RPL11, RPL12, RPL13, RPL13A, RPL14, RPL15, RPL17, RPL18, RPL19, RPL23, RPL23A, RPL26, RPL27, RPL28,
RPL29, RPL3, RPL31, RPL32, RPL34, RPL35A, RPL36, RPL36A, RPL37, RPL37A, RPL39, RPL4, RPL41, RPL5, RPL6, RPL7, RPL7A, RPL8, RPL9, RPLP0, RPS12, RPS15A, RPS17, RPS18, RPS2,
RPS23, RPS2P46, RPS3, RPS4X, RPS6, RPS6KA3, RPS8, RPS9, RPSA, RRBP1, SALL1, SCD, SELENON, SEMA6A, SERPINF1, SERPINH1, SESN3, SF3B1, SFRP1, SHC1, SHTN1, SLC16A1, SLC25A3, SLC25A6, SLC2A3,
SLC35E2B, SLC3A2, SLC5A3, SMARCA1, SMC1A, SMC4, SMS, SNCG, SNRNP70, SOCS3, SOX2, SP1, SPAG5, SPARC, SPARCL1, SPP1, SRRM1, SRRM2, SRSF11, SRSF6, STAT3, STMN2, STON1, STRA6, SULF1,
SULF2, SYNPO, TAGLN, TANC1, TCEAL4, TCEAL9, TEAD1, TGFBI, TIMELESS, TIMP1, TKT, TLE4, TLN1, TM9SF4, TMED10, TMEM47, TMSB4X, TNC, TNIP1, TNS3, TOP2A, TPD52, TPM1, TPM4, TPP1,
TPX2, TSC22D3, TUBA1B, TUBB, TUBB6, TXNDC5, UACA, UBA1, UBC, VAT1, VCAN, VCL, VIM, VLDLR, WASF2, WASH5P, WLS, WSB1, WWTR1, YBX3, ZFP36L1, ZFP36L2

Gene set: ALS IPSCs-derived neurons GSE52202
Study: GSE52202
